Set: SEW-05685
Species: Homo sapiens
Database: Enrichr library LINCS L1000 Chem Pert Consensus Sigs
Set type: genes differentially expressed after treatment with a drug or compound
Resource: https://maayanlab.cloud/sigcom-lincs/#/Download

Up-regulated or higher (246):
ABCC4, ACP5, ADAMDEC1, ADGRG2, AGR2, AKAP12, ALDH1A1, ALDH5A1, ALOX15B, AMD1, APOC1, APOC2, ARL4A, ATP2B1, BASP1, BCL2L1, BMP2, BMP2K, BPIFA1, BTK, CCL13, CCL18, CCL19, CCL21, CCN1,
CCN2, CCNB1, CCNB2, CD209, CD4, CD55, CDC20, CELF2, CGRRF1, CHD8, CIAPIN1, CITED2, CKS2, CLDN10, CNOT9, CPM, CSRP1, CST3, CSTA, CYB5A, CYBRD1, CYCS, CYP1B1, CYP51A1, DAPK1,
DHCR24, DHCR7, DKK1, DRAM1, DUSP3, DUSP4, DUSP6, ECT2, EFHC2, EIF1AX, ELK3, ELOVL6, EMP3, EMX2, ETS2, F13A1, F2R, F3, FADS1, FADS2, FAM171A1, FCGBP, FDFT1, FGL1, FHL2,
FJX1, FKBP9, FST, FUCA1, FZD5, FZD6, GCH1, GCNT3, GDF15, GINS1, GINS2, GLS, GNA14, GNAI1, GNG11, GPNMB, GRWD1, GSPT2, GSTP1, GTPBP8, HACD1, HELLS, HMGB2, HMGB3, HMGCS1,
HNRNPA3, HOPX, HOXA11, HPGD, HSPA1A, HSPA2, IDI1, IFT27, IGFBP2, IL13RA1, IL1R1, IL27RA, INPP5A, INSR, IRS2, JAG1, JUND, KRT18, LAPTM4B, LBH, LGALS3, LST1, LTBP1, LYZ, MAOA,
MCM6, MDK, MEIS1, MICAL2, MID1, MLC1, MLH1, MOXD1, MSLN, MSMO1, MT1E, MTCL1, MUC4, MUC5AC, MUC5B, NASP, NGRN, NR4A1, NSDHL, NTS, NUP107, NUPR1, NUSAP1, ODC1, OGFRL1,
ORC4, P3H2, P4HTM, PAEP, PAN2, PAPSS2, PARL, PARM1, PDGFA, PEG10, PF4, PGC, PIK3C2A, PLA1A, PLAC8, PLP2, PNMA1, PON2, PPP1R3C, PRDX4, PRKX, PRPF4, PRPF40A, PRPS2, PTGS2,
RAB32, RAMP1, RBM38, RBP1, RCN1, RFC4, RNASE1, RNF19B, ROBO1, SC5D, SCNN1A, SERPINB9, SERPINE2, SF3A3, SF3B5, SFRP1, SHC1, SINHCAF, SLC25A46, SLC39A8, SLC43A3, SLC4A4, SLC7A11, SMAD1, SMCO4,
SOCS1, SOSTDC1, SPA17, SPAG16, SPINK5, SPINT2, SQLE, STAG3, STXBP2, SYBU, TARP, TCEAL9, TCIM, TFPI, TFPI2, TGFBI, THBS1, THUMPD1, TLE1, TMBIM1, TMC5, TMEM176A, TMEM176B, TMEM231, TNFSF10,
TOR3A, TPSAB1, TPSB2, TSC22D1, TSPAN1, TSPAN4, TSPAN8, TSPYL5, TUBB2A, TXLNA, TXNDC9, UBE2E3, UCHL1, UROD, UTP11, VAMP8, VWA5A, WT1, XPNPEP1, YBX3, ZBTB16

Down-regulated or lower (243):
ABAT, ABCA8, ABL1, ACAA2, ACP6, ADAR, AMPD2, ANK3, ANO1, ANXA6, AP1S1, APH1A, APOBEC3A, ARHGAP32, ARL6IP5, ARMCX3, ARMCX6, ASAP2, ASPA, ATP10D, ATP6V0A4, AUH, AUTS2, AZGP1, B4GALT3,
BAX, BID, BST2, C2CD5, CA2, CAPN6, CASP2, CAST, CCDC86, CCND2, CD74, CD96, CDA, CEACAM1, CHMP2A, CHST15, CLIC4, CNPY3, COPA, CRABP2, CSRP2, CXCL12, CYB5R2, CYBB, CYP4F3,
DDX41, DDX60, DHRS2, DLD, DUSP2, EFHD1, EFNA1, EIF2S3, EIF5, ELP1, EPB41L3, ERBB3, ESR1, FABP4, FAM13A, FGFR3, FGFR4, FXYD5, G0S2, GALNT12, GASK1B, GBP2, GNAS, GNB2, GPM6A,
GPM6B, GRB14, GSTA1, HADHB, HERC6, HILPDA, HIRA, HK2, HLA-DPA1, HMG20B, HMGCS2, HMOX2, HNRNPL, HPCAL1, IFI44, IFI44L, IFI6, IFIT1, IFIT3, IFNAR1, INHBA, IRF7, ISG15, ITGA4, IVNS1ABP,
JMJD6, KANK1, KCNJ15, KIFAP3, KLF2, KLF5, KLF9, KRT13, KRT14, KRT16, KRT23, LAMB1, LAP3, LGALS3BP, LUM, LY6E, LYPLA1, MAGEA11, MAGEA12, MAGEA3, MAGEA6, MAGED2, MAN1A1, MAP7, MAPK1,
MARCKSL1, MBOAT7, ME2, MGAM, MGST3, MPPED2, MX1, MX2, NAT1, NDRG1, NDUFAF3, NDUFS2, NEBL, NELL2, NES, NHERF1, NIT1, NOSIP, NOTCH1, NPR3, NRCAM, NUTF2, OAS1, OAS2, OAS3,
OASL, OSTF1, OXR1, PBLD, PCK1, PEA15, PFDN6, PGAM1, PIEZO1, PIEZO2, PIP4K2A, PLAT, PLBD1, PLIN2, PLPP3, PLSCR3, POU4F1, PPA1, PRAME, PROM1, PRPF19, PTPRD, PWP1, PXMP2, RAB40B,
RAD23B, RAPGEF5, RCAN1, REEP1, REEP5, RGCC, RGL2, RGS10, RHOB, RIDA, RNF167, RNH1, ROGDI, RSAD2, RTN1, S100A7, SAMD9, SAMHD1, SCGB2A2, SCRG1, SERPINA3, SH3YL1, SHB, SLC14A1, SLC1A1,
SLC2A5, SLC38A4, SLC5A6, SLC75A1, SORBS1, SORBS2, SP110, SPARC, STARD13, STC2, STX1A, SUPV3L1, SYT1, TBX3, TCN1, TGFBR2, TIMM9, TIMP3, TJP2, TLR2, TLR4, TMEM14A, TMPRSS4, TOX3, TPD52L1,
TRPS1, TSPAN12, TSPAN13, TSPAN7, TSPO, UCHL3, USP18, VAMP1, VNN1, VPS28, VSNL1, VTCN1, VWA8, WDR7, XAF1, XPO7, ZEB1, ZIC1
